# BRD-K40175214_torin-1_LNCAP_3_h_1.11_um

Organism: Homo sapiens
Source: Harmonizome dataset LINCS L1000 CMAP Signatures of Differentially Expressed Genes for Small Molecules
Set type: small molecule perturbation
Association: gene-small molecule associations by differential expression of gene following small molecule perturbation
Measurement: gene expression by L1000 assay

Increased expression (41):
CGA, GALNT10, CLEC2B, SYNM, KRT14, AMIGO2, TSPAN5, KDM3A, MYBPC1, ENC1, CX3CR1, SESN1, KRT7, NAV2, ARID5B, TNFSF10, RBM47, MAP7, HERC5, KRT17, SFTPB, NR3C1, ANO1, IFI16, SOX4,
IL6ST, SFRP4, HAL, VLDLR, DEPTOR, MYH11, VNN1, TLR1, MYLK, BCL2A1, TRIM28, TKTL1, MAF, HLA-DQA1, SFRP1, GADD45A

Decreased expression (35):
1060P11.3 ALDH3A1 ALOX5 ANXA2 CAPN1 CDC25A CEACAM5 CHAC1 CXCL1 CYP4B1 DDIT4 DLC1 ECM1 FABP5 FBLN1 G0S2 GCH1 HILPDA IFI27 IGKC IGKV1-5 LCN2 MAT2A NID2 NR2F2
PHLDA1 PRDX2 PSCA RHOBTB3 RRS1 SNAP25 STMN2 TUBB2A TUBB6 WFDC2
